GSE201309 5 V 6 MATRINE HUMAN
Homo sapiens, Enrichr library RummaGEO DrugPerturbations 2025

Study: GSE201309
Set type: genes differentially expressed after treatment with a drug or compound
Resource: https://rummageo.com/

Up-regulated or higher (370):
MMP2, SPATC1, TPSAB1, PIGV, RHOBTB2, PHF21A, ARHGAP1, SLC25A23, ARHGAP30, RGS12, GRHL3, RGPD1, MXD4, ST3GAL1, OSBP, PARP10, TDRKH, CYTH4, CAB39L, FBXO10, HMGCR, CTSS, GLO1, LDLR, DENND5A,
CRACR2B, IRF5, ARSA, SAT2, DDB2, MTHFR, HNRNPC, TRIM38, HEXA, RAP1GAP2, WNT5B, ARHGEF10L, BCL6, NPTXR, PLEC, S100A4, IL18, WASF2, SC5D, VLDLR, RBM5, ASAH1, MAN2A2, HSD17B4, VEGFA,
TAGAP, MYO9B, PNPLA8, C3, ULK3, PARVG, TRIOBP, ZSWIM8, COG4, SOAT2, AP5B1, ITGA6, STAT2, FAM111A, MS4A7, DERL2, FGR, MFAP4, KLC4, ANXA5, SMG6, PLIN2, IFI16, LPIN1, LMBR1L,
TMEM97, GPNMB, NDST1, LGALS8, EVL, AKNA, SCD, PSAT1, EGFL7, PHGDH, SLC9D1, CYTH2, VWA5A, CES1, ANO1, MANBA, LONP1, SKI, PLCB2, CDK19, MS4A4A, COL9A3, ITGA7, KLHL6, GOLGA2,
TBC1D2B, TMOD2, ITGB2, C2orf68, SMIM3, KHNYN, DBI, MAP3K12, ADCY7, FDFT1, CTSO, AOAH, FTH1, APPL2, FUCA1, BSDC1, RAB4B, TGFBR2, SESN2, ILRUN, SARAF, HERPUD1, ACSS2, FGFR1, ADCY4,
TOM1L2, ORM2, RSAD2, CCDC97, RNF19B, STK40, ITGA3, SH3D19, PBXIP1, TNFRSF14, FADS2, ABHD2, NAGK, P2RX4, TDRD9, RHOC, RAB7B, HOXC4, WBP2, MROH1, LGALS3, ZFYVE1, IQGAP3, IRAK2, LIN7B,
RNFT1, NBPF3, DRAM2, TP53INP2, LENG8, PRAM1, DHCR24, LCP2, TSC22D3, SCAMP2, SPON2, HCK, CRYL1, CRTAP, SEC22C, SREBF2, CTBS, RCBTB1, MGLL, WWC3, MAPK7, BHLHE40, RNF138, ITGAX, KLHL24,
ERG28, NAV2, ARHGAP25, PGPEP1, MAP3K3, TFRC, SLC26A6, ZC3HAV1L, SQLE, TYK2, NCF2, ZNF83, NT5C2, CD53, DYSF, DDIT4, WDR37, ERN1, ITGAL, SLC1A4, PECAM1, RAB27A, PLXND1, MBD6, SLC38A12,
BMF, MXD1, ESYT1, TSPAN32, IQSEC2, MFGE8, GLIPR2, STARD5, CD82, YPEL3, ORAI3, TMEM255B, ADGRE2, BTG1, PRL, TXNIP, RRBP1, ISL2, HPS4, TAPBP, KCNE3, NLRP12, LILRA2, RCBTB2, SPTLC2,
MVD, QPRT, PGM3, CYP51A1, SLC35E2B, ZFYVE26, IRF1, KRTAP29-1, OSBPL9, CSTA, TLE3, PLXNC1, ICAM1, CIC, CLCN6, APOL6, ADIPOR2, ALDH3B1, C1RL, RETREG3, C1orf162, SLC38A2, MZF1, WIPI1, TNK2,
ACLY, P2RX1, IL10RB, PLEK, KANSL3, HMGCS1, PDE1B, TSPOAP1, DLG5, PDXDC1, HOXA3, GGA2, UGDH, TTLL3, ALDOC, PRSS51, DALRD3, C11orf21, DMPK, MS4A14, CCDC92, UBL4A, MFSD6, NBPF15, SFTPA2,
RGL2, ADARB1, YPEL5, MROH6, IDI1, ST3GAL6, CBFA2T2, DHCR7, CHI3L1, GABARAPL1, RALGDS, OSBPL2, TMEM154, CYBRD1, LAPTM5, PREX1, MAN2C1, KDM7A, TBC1D20, VPS9D1, TUBA1A, SEC24D, IDH1, UAP1L1, NUMA1,
MVK, ECM1, MUSK, ABCA7, RAPGEF1, LRP10, H6PD, WARS1, RETSAT, GM2A, LMBR1, MYO1G, IL11RA, ARSD, KCTD7, PIK3IP1, SKIL, SLC12A6, IFT122, APH1B, FCER1G, SCPEP1, ARF4, MYO15B, LASP1,
FASN, ARHGEF40, STIM1, HGSNAT, ARRDC2, CCNG2, PLPP5, LAIR1, CCNG1, APOBR, SCML1, NPC1, SRD5A1, SLC16A5, KIF13B, ITGA5, BCL11B, FDPS, NISCH, GRN, DAPK1, ACD, BNIP3L, CCDC159, DDIT3,
VEZF1, RAB37, APBA2, STARD4, BAHCC1, SLCO4C1, ACACB, KANK2, ARHGEF11, CSF3R, ALAD, HDAC6, MSMO1, TNFAIP2, INSIG1, ANO8, SH3TC1, PLIN4, SPNS3, SFXN3

Down-regulated or lower (451):
MRPS27, USP36, FCAR, PFAS, SSRP1, CWC22, SLAMF8, LDHA, EMC1, DPH2, TIMCC, CHAC2, METAP2, PSMD14, SRPX, SLC39A14, TONSL, CDC25A, COPS2, NOC3L, DARS2, TFB2M, NLE1, FXN, XRCC5,
POFUT1, CCND2, SELENON, MAGED1, MCCC1, NUP35, CYB5D1, OR2L3, SUCLA2, EIF2B2, KHSRP, SF3A3, CHCHD4, TP53RK, BOLA3, SYNJ2, TCTN3, UCHL5, RPUSD4, SET, HNRNPR, ZNF74, SERPINB2, HSPA4L, RRP12,
TNFSF13B, AARS2, IFRD2, GOT2, PTDSS1, HSPA8, SMIM44, NOP16, TMEM201, ZBTB2, VPS35, COASY, MT1G, TMX2, APBB2, TRIP13, PWP2, ECD, ABCE1, PTPN11, METTL16, MARS2, PPTC7, SF3B3, B4GALT5,
SLMAP, RAD54B, COA7, NUP37, ALG3, CHD1L, TRMT10C, ALDH18A1, DNAAF3, DNAAF5, ADSS2, PAK1IP1, CHST11, NLN, HSPA14, WBP11, RIOK1, CDV3, KNOP1, CFAP276, PUM3, EIF2B3, UBE3C, GATAD2A, TNPO2,
FARSB, CFAP97, LIAS, NDUFAF4, CUL1, ERCC2, ABCD3, HSP90AB1, MRPL1, KCNN2, DNMT1, RPL7L1, DHX9, TSLIG3B, HMGA1, CHCHD3, ACTL8, NAA15, HSPD1, CLPB, EIF3A, NMD3, DDX27, STT3B, SLC39A6,
CWC27, MRPL37, GNL3, CPSF3, SYNCRIP, IFT56, RPF2, KIF3B, DDX24, ABCF2-H2BK1, VRK1, AIMP1, VDAC1, SORD, CUL4A, AGPAT5, EXOSC2, HBS1L, PHF14, NOL10, BTG4, TTC27, WDR4, RAD18, TOMM70,
WDR43, CEP41, OLA1, HDGF, WDR75, PITRM1, KIF2A, PPP2R2A, POLR3A, RRP1B, DKC1, EARS2, TAC4, NOL8, STK39, PSMD1, POLR3E, CCL2, NOP58, DTL, CNST, NIP7, GNL2, NAE1, CLINT1,
MX2, ZC3H15, CTPS1, SCO1, TRIM14, ABCC4, PRPF4, FIP1L1, DDX18, ALDH1B1, CCT6A, UXT, NKAPD1, MTREX, CORO2A, COX11, PAICS, HACD3, NOLC1, PPP6R1, TWNK, TEX10, USP32, PLD6, CCNA2,
SLC43A3, MYB, SCAF4, RAB33B, TYW3, RAB8A, RBM19, PRPF3, IDH3A, SUPV3L1, TP53BP1, GUF1, CFAP298, MT1X, POLA1, STIP1, USP39, DHODH, GTPBP4, AATF, SLC25A32, ELP2, PINX1, PDSS1, MYCBP,
GFM1, ZC3H4, MAK16, RIDA, DEFA1, TCOF1, LRIG3, RUVBL1, TRAP1, TIPIN, EDC3, MSN, MRPL3, TLCD3A, NSUN2, LRPPRC, LTV1, NPM1, NADK2, MRPS25, UBQLN4, DYRK3, LYAR, GTF2E1, PNPT1,
P2RX5, HSPA9, SOX12, L3MBTL3, PSMB2, IPO4, CCNH, SERBP1, INTS13, EMG1, MYLIP, SRSF1, PMS1, ST6GALNAC3, PDE4B, ETF1, ISG20L2, LETM1, SMU1, TMEM64, IPO5, TXNDC5, REXO4, GFI1, NUDCD1,
SLC29A1, MTURN, TOMM40L, DNAJC2, TFAM, SLC2A1, CCNB1, PPT2, RAD23B, RFC3, NECTIN1, C8orf33, SINHCAF, FAM107B, HSPH1, RPGRIP1L, MRPS33, FGD4, TERF2, IPO11, FAM32A, PRMT3, FKBP4, SRFBP1, CNOT2,
FASTKD5, SMYD5, SLC25A15, CLUH, ZNF581, MCM10, NPR2, NKRF, LDAH, UBE2G1, GCN1, SLC16A1, NUP133, NOP56, NAT10, SLC19A1, CHERP, TENT5A, BRIX1, GEMIN6, SNX5, POLR1B, ZNRF3, VARS1, ANAPC1,
CCT3, AK8, AFG3L2, ABCF2, PSME4, CSNK2A2, PARP1, HSP90AA1, WDR3, FBXO41, KDM1A, SLC12A2, PSME3, CSPP1, SEC14L3, TAF1A, UBA2, GEMIN4, PDZD8, THOC5, ERGIC1, TSR1, RNASEH1, PCDHB11, TFDP1,
CEBPZ, POLR3D, EIF1AX, DNAJC5, OGFOD1, SNAPC1, MRPL47, PLK1, MSH6, POLR1D, MIURF, CCDC86, NAA50, NDC1, MED12, EFTUD2, ACOD1, RBM28, RCL1, TCP1, DDX46, RRN3, BEND3, RPTOR, CMSS1,
POLR1E, XPO5, YWHAG, MTHFD1, GPATCH4, EIF4G1, GART, PDCD11, MYC, BNIP2, SELENOW, DHX15, NAF1, CSE1L, UTP4, TUBGCP4, SART3, FUT4, GCLM, UTP14A, POLR3G, KPNA2, LARS2, OTUD4, GTF3C4,
CSDE1, MRPS35, SLC5A6, NAA20, QTRT2, PRPF38B, CLPX, BAZ1A, F3, TDP1, TSLIG3A, TMEM185B, SRPK1, AEN, POLR1G, ZNF749, NCAPH, PPAN-P2RY11, PWP1, MCM4, LARS1, PNO1, MYBBP1A, WDR12, PSMD11,
CCT2, SLCO4A1, SATB1, PFDN4, CHCHD6, EIF5B, SUPT16H, PRPS1L1, DNAJB8, ANKRD33B, DDX56, PA2G4, SPTB, INCENP, YME1L1, UNC93B1, NOP14, UTP20, NOL6, RCC1, NOP2, DBN1, URB2, NAMPT, ILF3,
KPNB1
